# etomidate-7460

Organism: Homo sapiens
Source: Harmonizome dataset CMAP Signatures of Differentially Expressed Genes for Small Molecules
Set type: small molecule perturbation
Association: gene-small molecule associations by differential expression of gene following small molecule perturbation
Measurement: gene expression by microarray

Increased expression (97):
A1CF, AEBP1, AFF1, APC, AQP3, C2orf72, CATSPERZ, CCPG1, CCR9, CD247, CDC42EP2, CEP290, COL1A1, COPZ2, CXCR4, CYFIP2, CYP17A1, CYP26A1, DMC1, DOK4, DRD2, DST, ECE1, EHBP1L1, EHHADH,
EPHA1, ETS2, FAM120C, FECH, FLOT1, FSTL3, FZD1, GPR137, GPR153, IDS, IGL, IGSF6, IKZF1, JAM3, KIF1A, LHX2, LTBP4, MAFB, MATK, MNMIP1, MVP, MYH14, MYL4, NAAA, NCAPH2,
NF2, NFIB, OR1D2, OVGP1, PALM, PCDHA9, PDE4DIP, PIN4, PITPNM1, PLEKHM1, POMT2, PRKAR2A, PRKCA, PRSS3, PTPN21, RCAN3, RIMS3, RIN3, RNF122, RPL7, SIRT3, SIX1, SLAMF8, SLC16A3, SMAD1,
SMPDL3B, SRC, STK11, STX7, SYCP2, SYMPK, TADA2A, TAFAZZIN, TBXT, TIMM10B, TMEM161A, TRPM4, USF2, VAV1, VEGFB, VPS9D1, WWC1, ZBTB48, ZDHHC11, ZMIZ2, ZNF747, ZNF771

Decreased expression (97):
MOSPD3, DCAF13, FMO4, CCDC186, VEGFC, ARHGEF5, SSNA1, GPR27, LINS1, GPR87, FUT1, PTCD2, ZNF586, HPN, AMFR, CLK1, TASP1, BBC3, PIGZ, USB1, C21orf91, GATA6, R3HCC1L, METTL2B, CTC1,
NACA2, CENPQ, RNF25, MACIR, BAK1, MIR22HG, RALGDS, CEP72, EFNA3, DNAJA4, ATP13A2, MATCAP2, ZNF14, CDC42EP1, DHDDS, SLC25A40, HDAC11, ZNF611, FYCO1, MINDY1, ZBTB39, DMTN, PRODH, HMOX1, NDUFAF7,
CSTF3, ASB6, LUZP1, INSIG2, CLN6, RPL23AP32, LINC00339, SLC2A6, FAM184A, GLB1L2, FBXO31, CYP2J2, NPIPB15, NECTIN3, LGALS3BP, METTL1, OR7E47P, ARHGEF1, TWF2, CCT6B, RPL13P5, TCTN2, CCDC15, CASP3, CLSPN,
LTBP2, AZI2, ATP8B2, ACADSB, ECHDC2, H4C11, MTMR11, C9orf40, STK16, CTNNBIP1, PTK6, VGF, TRAF2, SMG1, GCHFR, MAMLD1, PRRG4, NKX3-2, DIXDC1, TRAPPC14, GALK1, DNAJC13
